Organism: Homo sapiens
Source: Enrichr library LINCS L1000 Chem Pert
Set type: genes differentially expressed after treatment with a drug or compound
Resource: https://clue.io/

Up-regulated or higher (26):
- CALCRL (calcitonin receptor like receptor)
- APOE (apolipoprotein E)
- CAPRIN1 (cell cycle associated protein 1)
- IGFALS (insulin like growth factor binding protein acid labile subunit)
- HAVCR1 (hepatitis A virus cellular receptor 1)
- KNOP1 (lysine rich nucleolar protein 1)
- ATXN2L (ataxin 2 like)
- CCDC25 (coiled-coil domain containing 25)
- DPY19L2P2 (DPY19L2 pseudogene 2)
- CCL5 (C-C motif chemokine ligand 5)
- CARMIL1 (capping protein regulator and myosin 1 linker 1)
- ZNF10 (zinc finger protein 10)
- DNPH1 (2'-deoxynucleoside 5'-phosphate N-hydrolase 1)
- CLCA2 (chloride channel accessory 2)
- DTNA (dystrobrevin alpha)
- RAC2 (Rac family small GTPase 2)
- PGAM1 (phosphoglycerate mutase 1)
- AURKA (aurora kinase A)
- RNASEH2A (ribonuclease H2 subunit A)
- ERC2-IT1 (ERC2 intronic transcript 1)
- IDS (iduronate 2-sulfatase)
- CACNA1I (calcium voltage-gated channel subunit alpha1 I)
- CDC14B (cell division cycle 14B)
- IFI44L (interferon induced protein 44 like)
- ENPP1 (ectonucleotide pyrophosphatase/phosphodiesterase 1)
- ALOX5AP (arachidonate 5-lipoxygenase activating protein)

Down-regulated or lower (11):
- ZWILCH (zwilch kinetochore protein)
- CD7 (CD7 molecule)
- TRAPPC3 (trafficking protein particle complex subunit 3)
- LIMK2 (LIM domain kinase 2)
- ESR1 (estrogen receptor 1)
- ADD3 (adducin 3)
- ZXDB (zinc finger X-linked duplicated B)
- MPP3 (MAGUK p55 scaffold protein 3)
- ZWINT (ZW10 interacting kinetochore protein)
- LOC644450
- ZXDC (ZXD family zinc finger C)

Gene set: CPC019 A375 6H-BRD-K62818989-10.0
